Organism: Mus musculus
Source: Enrichr library RNA-Seq Disease Gene and Drug Signatures from GEO
Set type: genes differentially expressed between conditions of a GEO RNA-seq study
Resource: http://www.ncbi.nlm.nih.gov/geo/

Up-regulated or higher (495):
Zfta Vxn Dnaaf9 6820431F20Rik Aak1 AC149090 Acaca Acad9 Acat2 Acly Add2 Afdn Aff4 Agrn Agtpbp1 Ahnak Akap12 Akap6 Akap9 Akt3 Alcam Aldoa Anapc1 Anapc5 Ank2
Ankrd10 Ankrd17 Anxa6 Ap2b1 Apc Apc2 Arhgap29 Arhgap35 Arhgef12 Arpp21 Arrdc3 Atm Atp1a2 Atp8a1 Atp9a Atrnl1 Atrx Avl9 Baz1b Bcl11a Bhlhe22 Brwd1 C2cd5 Cald1 Calr
Caprin1 Carhsp1 Ccdc88a Ccnd2 Ccng2 Ccni Ccnl2 Ccp110 Cdh11 Cdk4 Cdk5rap2 Cdkl5 Cdkn1b Cep170 Cers6 Chd2 Chd3 Chd6 Ckap5 Clasp1 Clasp2 Clip1 Clip2 Clk1 Clstn2
Cnn3 Cnot7 Cntn2 Col1a2 Col3a1 Col4a1 Col4a2 Cox7b Cpne3 Creb1 Csde1 Csnk1a1 Ctnna2 Ctnnb1 Ctnnd1 Cttnbp2 Cwc22 Cyria Nopchap1 Tmem131l Dbn1 Ddb1 Ddx17 Dennd5a Dennd5b
Dmxl2 Dock7 Dock9 Dpysl2 Dpysl3 Dpysl5 Draxin Dst Dync1h1 Dync1i2 Dynll1 Dynlt1c Eef1a1 Eef1g Eef2 Eif2s3x Eif4a-ps4 Eif4a2 Eif4g1 Eif4g2 Elavl3 Elavl4 Enc1 Eno1b Epha3
Epha4 Epha5 Erbb4 Etnk1 Exoc4 Fabp7 Fam168b Fasn Fat3 Fat4 Fbn2 Fbxo45 Fem1b Fgd4 Fkbp4 Flna Fn1 Fnbp1l Foxp2 Frmd4a Frmd4b Fsd1l Fstl1 Ftl1 Fubp1
G2e3 Gja1 Gls Csnk2a1-ps3 Gm10182 Kpna2rt Rps18-ps6 Atp6-ps Gm13394 Gm14150 Gm14391 Gm15459 Gm15500 GM15662 Gm15772 Gm17131 Gm17132 Ubb-ps Mtrnr2l7 Gm21092 Gm21769 Gm28438 Gm28661 Gm37515 Gm42669
Gm42785 Gm42927 Gm45038 Gm4631 Rps7-ps3 Ncoa4-ps Golga4 Gpc2 Gpm6b Gramd1a Grb10 Gria2 Gstp1 Gtf3c1 Gucy1a1 H3f3a Hba-a1 Hbb-bs Hdac2 Hecw1 Herc1 Herc2 Hif1a H4c18 Hmgcs1
Hnrnpa2b1 Hnrnpc Hnrnpf Hnrnph1 Hnrnpk Hnrnpr Hnrnpu Hsp90ab1 Hsp90b1 Hspa5 Huwe1 Hycc1 Igf1r Igf2 Igf2r Igfbpl1 Ina Ints10 Ipo7 Itch Itsn1 Ivns1abp Jmjd1c Kalrn Kcnq2
Kctd12 Kdm1a Kdm2a Kdm3a Kdm5b Kdm5c Kdr Khdrbs3 Kidins220 Kif1a Kif1b Kif21a Kif21b Kif26b Kitl Klhl9 Kmt2a Kmt2c Kpnb1 Krit1 Ktn1 Lars2 Ldha Limch1 Lonrf2
Lrfn5 Luc7l2 Macf1 Macroh2a1 Magt1 Map1b Map4k4 Marf1 Mcf2l Mdga1 Mdm4 Mdn1 Med13 Mef2c Meis2 Mest Mex3a Mga Mki67 Mn1 Mpped1 Mprip Mtcl3 Mycbp2 Myh10
Myo9a N4bp2 Narf Nasp Nav3 Nbea Nbeal1 Ncam1 Ncan Ndn Ndrg1 Nedd4 Nedd4l Nes Nfasc Nfib Nin Nisch Nktr Noct Nol4 Nono Nrp1 Nsd1 Nt5dc3
Ntrk2 Ntrk3 Oga Ogt Osbpl8 P4ha1 Pak3 Pank3 Papola Parp1 Pbrm1 Pbx1 Pcdh7 Pde4dip Pdia4 Pdk1 Pds5a Pfkl Pfkp Pgam1 Pgk1 Phip Picalm Pign Gpi1
Pik3r1 Pik3r3 Pikfyve Pkm Plekha1 Plxna2 Plxna3 Plxna4 Plxnb2 Pnisr Pnma8b Pou3f2 Ppfia2 Ppp6r3 Prdx2 Prrc2c Psip1 Ptgds Ptma Ptpn4 Ptprf Ptprs Rab3c Rack1 Ralgapa1
Rassf2 Rb1cc1 Rbfox2 Rbm39 Rbm4b Rbm5 Rbmx Rc3h2 Rdx Reln Rgs5 Rif1 Rimklb Rlf Ro60 Robo1 Robo2 Rock1 Rpl13a Rpl3-ps1 Rpl34-ps1 Rpl7 Rps2-ps13 Rps3a2 Rpsa-ps10
Rsrc2 Rsrp1 Rufy3 Sae1 Satb1 Satb2 Sbf2 Scd2 Scn3b Scn9a Sema3c Serpinh1 Setd5 Sfpq Sla Slc16a7 Slc25a36 Slc2a1 Slc38a1 Slc38a6 Slc39a10 Slc5a3 Slc7a11 Slf2 Smarca2
Smarca4 Smg1 Snrnp70 Sod2 Son Sorbs2 Sox11 Sox4 Sox5 Spag9 Sparc Sparcl1 Sptan1 Sptbn1 Srrm2 Srsf7 Stmn1 Syne2 Syt4 Tanc2 Tasor Tcaf1 Tcf20 Tcf4 Tenm2
Tet2 Tgfbr1 Tia1 Tiam2 Tkt Tmcc1 Tmem44 Tmem72 Tmpo Tmsb4x Tmtc1 Tnc Tnks Tnpo1 Top1 Top2a Top2b Tpi1 Tpm3-rs7 Tpm4 Tra2a Trank1 Trim2 Trim28 Trio
Trip12 Tsc22d1 Ttbk2 Ttc28 Ttr Tubb2a Uba1 Ubc Ubr4 Ubr5 Uchl1 Uhrf2 Unc13a Vcan Vcp-rs Vegfa Vezt Vim Wdfy3 Wnk1 Xpo1 Xpr1 Ythdc1 Zbtb20 Zcchc7
Zeb2 Zfand6 Zfp207 Zfp266 Zfp397 Zfp40 Zfp451 Zfp488 Zfp532 Zfp57 Zfp60 Zfp950 Zic1 Zik1 Zkscan3 Zmym2 Zmym6 Zfp292 Zfp462 Zfp638

Down-regulated or lower (498):
2410002F23Rik Rtraf Elapor2 Creb5 Aars1 Abi2 Actb Actg1 Actr10 Actr1a Adam22 Adam23 Adcy1 Adgrb3 Adgrl3 Agfg1 Agpat5 Ahcy Ahcyl1 Ahi1 AI314180 Ak6 Akr1a1 Alyref Amfr
Ankib1 Ankrd12 Ankrd28 Anks1b Ap2m1 Aplp1 Apoe App Arf1 Arf2 Arl4a Arnt2 Arpc5 Arpp19 Arsb Asns Atad1 Atp1a1 Atp1a3 Atp1b1 Atp2b1 Atp5f1b Atp5if1 Atp5mk Atp6ap2
Atp6v0c Atp6v0e2 Atp6v1a Atp6v1b2 AW551984 Azin1 Basp1 Bclaf1 Bdh1 Btf3l4 C1d C77370 Cab39 Cacna2d3 Cadm1 Cadm2 Cadm3 Calm1 Calm2 Caln1 Camk2b Camk2n1 Camk4 Camsap2 Cbx5
Ccdc107 Cct2 Cdc42 Cdc42bpa Cdh13 Celf4 Cfl1 Cfl2 Chl1 Cirbp Ckb Clcn3 Clstn1 Clstn3 Cltc Cnbp Cntn6 Cntnap2 Cox4i1 Cox6a1 Cox6b1 Cox6c Cpe Cpeb2 Cplx2
Csnk1g3 Csnk2a1 Cspg5 Csrnp3 Cst3 Cul3 Cyrib Dbi Dcaf7 Dcx Ddx24 Ddx3x Ddx3y Ddx5 Deaf1 Dhx9 Dlg2 Dlg3 Dnaja1 Dnajc2 Dnajc5 Dstn Dtd1 Dynlrb1 Eid1
Eif1 Eif1ax Eif2s2 Eif2s3y Eif3e Eif3j1 Eif4a1 Eloc Elovl4 Enah Eny2 Epc2 Erc2 Ercc2 Exoc5 Fam177a Fam32a Fau Fem1a Fig4 Foxp1 Frrs1l Fut9 Fxyd6 Fyn
Gabbr1 Gabra5 Gabrb1 Gabrb3 Gabrg2 Gap43 Gapdh Gas7 Gda Gdi1 Glul Gm10275 GM10715 GM10717 GM10718 GM10719 GM10720 GM10721 GM10722 GM10800 GM10801 GM11168 GM17535 GM21738 Gm29216
Gm6166 Gmps Gnal Gnaq Gpcpd1 Gprasp1 Gprin3 Grin3a Grip2 Grm3 Gsdme Gspt1 H2bc3 H2bc6 H2bc8 H3f3b H3c7 H4c3 H4c4 H4c6 Hba-a2 Hdgfl3 Hectd1 H4c17 H2ac18
H2ac19 Hjurp Hmgb1 Hmgn2 Hnrnpa1 Hnrnpa3 Hnrnpd Hnrnpdl Hook3 Hspa8 Hspa9 Ids Inpp5f Itfg1 Kcnd2 Kdm5d Khdrbs1 Kif2a Kifap3 Klc1 Klhl23 Kpna2 Lamp1 Lancl2 Lmbr1
Lmo3 Lmtk3 Lpcat1 Lrp1 Lrp1b Lrrc8b Lsamp Ly6h Maged1 Man1a2 Map2 Map9 Mapk1 Mapre1 Mapt Marcks Marcksl1 Matr3 Mctp1 Meaf6 Mid1 Mllt11 Mpc1 mt-Atp6 mt-Atp8
mt-Co1 mt-Co2 mt-Co3 mt-Cytb mt-Nd1 mt-Nd2 mt-Nd3 mt-Nd4 mt-Nd4l mt-Nd5 mt-Nd6 Myl12b Nars1 Nav1 Ncald Ncapd2 Ncdn Nckap1 Ncoa4 Ndfip1 Ndufa12 Negr1 Neo1 Neto2 Nkain2
Nlgn1 Nme2 Nnat Nop58 Nova2 Nptn Nptxr Nrep Nsf Nsg1 Nsmf Nt5c2 Nucks1 Nucleolin Nudt19 Opa1 Opcml Oxct1 Pafah1b1 Panx1 Paqr9 Pcdh11x Pcdh19 Pcdhac2 Pcdhga8
Pdzd4 Pfn2 Pgm2l1 Phgdh Pink1 Pitpna Pja2 Pkia Plaa Plk2 Plppr1 Podxl2 Pop4 Pou6f1 Ppia Ppp2ca Ppp2r1a Ppp2r2c Ppp3ca Prepl Prkacb Prkar1b Prkcb Prkce Prkcz
Psap Psd Psd3 Psma3 Psmb6 Psmc1 Ptp4a1 Pum2 Purb Rab12 Rac3 Rad23b Ralgps1 Rbfox1 Rbm3 Reep1 Reep5 Rev3l Rnasel Rnf14 Rnmt Rnps1 Rpl10a Rpl11 Rpl15
Rpl17 Rpl18a Rpl19 Rpl21 Rpl22 Rpl23a Rpl24 Rpl26 Rpl27a Rpl28 Rpl29 Rpl3 Rpl31 Rpl32 Rpl34 Rpl35 Rpl35a Rpl36 Rpl36a Rpl37 Rpl37a Rpl38 Rpl4 Rpl41 Rpl5
Rpl7a Rplp0 Rplp1 Rps14 Rps15 Rps15a Rps18 Rps19 Rps2 Rps20 Rps21 Rps23 Rps25 Rps26 Rps28 Rps3 Rps3a1 Rps5 Rps7 Rpsa Rtn1 Rtn3 Ryr2 Sbno1 Scamp5
Scarb2 Scg2 Scn2a Scoc Sdc3 Serinc1 Serpini1 Sh3glb1 Shroom2 Skp1 Slc1a1 Slc1a2 Slc30a4 Slc49a4 Slc4a10 Slc4a3 Slc6a6 Slc9a6 Smarcc2 Snca Snhg11 Snrpn Spin1 Spock2 Sptbn2
Sqstm1 Srr Sst St6gal2 St8sia3 Stox2 Strap Stx12 Stxbp1 Sub1 Supt16 Sv2a Sv2b Syncrip Syngap1 Synj1 Syp Syt1 Syt16 Tatdn2 Tdg Tecr Tfrc Timp2 Tma7
Tmem106b Tmem130 Tmem167 Tmem183a Tomm20 Tomm70a Tpm3 Tra2b Trim33 Trim44 Trim67 Tsn Tspan7 Tspyl4 Ttc3 Tuba1a Tuba1b Tubb5 Tubb2b Tusc3 U2surp Uba52 Ubb Ube2d3 Ube2e3
Ube2k Ubr3 Ubxn7 Ulk2 Usp22 Usp29 Usp34 Uty Vcp Vstm2a Wdr13 Wdr6 Wdr82 Xkrx Ybx1 Ykt6 Ywhab Ywhaz Zcchc12 Zfp81 Zfyve9 Zranb1 Zwint

Gene list: Nova1 Brain - Cortex Knockout GSE69711
Study: GSE69711
